Gene list: BE-2254
Species: Homo sapiens
Database: Enrichr library LINCS L1000 Chem Pert Consensus Sigs
Set type: genes differentially expressed after treatment with a drug or compound
Resource: https://maayanlab.cloud/sigcom-lincs/#/Download

Up-regulated or higher (245):
ACTR10, ADAM10, ADIRF, ADM, ADORA2B, AGPS, AK4, AKR1C1, AKR1C2, AKR1C3, AMIGO2, ANGPT1, ANPEP, ANXA1, ANXA10, ANXA4, AQP1, AQP4, ARF6, ASPA, ASRGL1, ATG5, ATP2B1, BAALC, BBOX1,
BDNF, BEX1, CA2, CA9, CAV1, CAV2, CCK, CD163, CD44, CD58, CDCA4, CDH2, CEBPG, CHI3L1, CHN2, CLIC2, CNIH1, COLEC11, COMMD8, COMT, CPA4, CRIP2, CRYAB, CTSE, CXCL14,
CYBRD1, DAPK1, DIO2, DIRAS3, DKK1, DMAC2L, DNAJA3, DNAJC15, DNM1L, DOK5, DSG3, DUSP11, EDN3, EIF2S1, EIF4G1, EIF5, EMX2, ENO2, ENPP2, EPS8, ERGIC2, ERGIC3, EVI2A, F13A1, F2RL1,
FGFR2, FKBP1B, FOSL1, FZD6, GABPB1, GABRP, GATM, GCLM, GJA1, GLUD2, GNAI1, GOLT1B, GPI, GPNMB, GPR37, GSTA1, GSTO1, GSTP1, GYPC, HAPLN1, HBB, HDDC2, HERPUD1, HMOX1, HOPX,
HOXC6, HPGD, HSD17B2, HSP90AA1, HSPA1A, HSPA6, HSPA8, HSPH1, ID1, IGFBP2, IPO13, KCNJ2, KRT10, LMO2, LMO4, LOX, LPAR1, LRP12, LY86, LY96, LYVE1, LYZ, MAFB, MAFG, MAGEA3,
MAGEA6, MAP3K7CL, MDFIC, ME2, MEF2C, MME, MRPL15, MRPL48, MT1E, MT1F, MT1G, MT1H, MT1HL1, MT1M, MYRF, MZT2A, NAB1, NCK2, NDUFB5, NETO2, NHEJ1, NIF3L1, NIPAL2, NMU, NPM1,
NPRL2, NRGN, NRN1, NT5DC2, NTS, NUDT11, OXTR, PCK1, PCSK6, PDCD10, PDGFC, PEA15, PFDN5, PIGP, PLIN2, PLK1, PLPPR4, PNO1, POPDC3, PPM1A, PRAME, PRKD3, PROM1, PRSS12, PSAT1,
PSMA5, PSMA6, PTX3, PUDP, PXMP2, RAB31, RAB32, RAD23A, RDX, RGL1, RGS4, RMDN1, RNASE1, RND3, RPRD1A, RRAS2, RSL24D1, RUFY3, S100A9, SASH1, SCGB2A1, SCRG1, SDC2, SERPINE2, SERPINH1,
SGK1, SH3GL3, SLC16A1, SLC2A1, SLC38A2, SLC39A14, SLC4A4, SLCO3A1, SMAGP, SMC1A, SMYD2, SNRPG, SNX11, ST18, STAR, STC2, TAGLN2, TBXA2R, TEX10, TFRC, TIMM8B, TIMM9, TM4SF4, TMBIM1, TMEM223,
TMEM230, TMEM50B, TMSB15A, TNFRSF11B, TPBG, TPD52L1, TPGS2, TPST2, TRIM2, TSPAN5, TSPAN7, TWIST1, TXNDC9, TXNL1, UBA2, UCHL1, UNC50, UTP11, WNT5A, ZNF124

Down-regulated or lower (246):
ABAT, ACACA, ACAT2, ACTG2, AEBP1, AGR2, AK1, ALOX5AP, ANXA6, APOD, APOLD1, AR, ARG2, ARHGEF18, ASPN, ATP2A2, ATP6V0A4, ATP6V0E2, AZGP1, AZU1, BBX, BCLAF1, BHLHE41, BICRAL, BIRC3,
BST2, BTG2, C1QTNF3, C1R, CASD1, CCL5, CCN5, CDA, CDH1, CDV3, CEACAM1, CEACAM6, CEBPD, CFD, CHD7, CKB, CLIC4, CLU, CNN1, COL10A1, COL14A1, COL16A1, COL4A3, COL4A5, COL9A2,
COL9A3, COMP, CORO1A, CPA3, CRISP3, CRISPLD2, CSGALNACT1, CST1, CST7, CTSG, CTSK, CTSW, CXCL1, CYBB, DACH1, DDX3Y, DEGS1, DES, DLG5, DNAJC12, DPT, EDNRA, EHMT2, EIF1AY, ELN,
ESRP2, FAM117A, FBLN1, FBXO21, FCN1, FHOD3, FLNA, FNDC3B, FOSB, FOXC1, G0S2, GAS1, GEM, GNAL, GPATCH8, GPX3, GSTT1, GZMA, GZMK, HERC5, HIP1, HLA-DPA1, HLA-DQA1, HNRNPH2, HNRNPH3,
IFITM1, IFITM2, IFITM3, IGFBP4, IL2RG, INSIG1, IQCE, IRS2, ITGAM, JAK1, JMJD1C, JUNB, KANK2, KDM5D, KLHDC10, KLK2, KLK3, KRT18, KRT19, KYNU, LAMB3, LCN2, LGALS1, LGR4, LGR5,
LIPG, LITAF, LRRC15, LXN, MAN1A2, MAP7, MDC1, MFAP4, MGP, MMP7, MSMB, MYH11, NAMPT, NAV2, NBL1, NCOA2, NKG7, NR2F1, NR4A2, NVL, NXN, OLFM1, PAEP, PALLD, PAXIP1,
PBX3, PCP4, PDE10A, PDGFRL, PDLIM3, PEG10, PER1, PERP, PIAS3, PIK3CB, PIP, PLN, PRKCA, PRTN3, PTCH1, PYCARD, RAB5B, RAB8A, RARRES2, RBM47, REPIN1, RHOB, RNF10, RNF144A, RNF167,
RNF43, ROBO1, RPRD2, RPS4Y1, RPS6KA5, RTN3, S100P, SCD, SCGB2A2, SCNN1A, SCUBE2, SELE, SEMA4D, SERPING1, SETBP1, SFRP4, SIK1, SIRT3, SLC16A6, SMARCA1, SNX1, SOBP, SORBS1, SORL1, SPAG1,
SPOCK2, SRD5A1, SRPX, STK10, SUCO, SUOX, SUPV3L1, SVIL, TACC2, TACSTD2, TAPBP, TARDBP, TARP, TBC1D16, TBL1X, TCIM, TCN1, TGM2, THBS4, TIE1, TIMP3, TLN1, TM4SF1, TMC5, TNFAIP3,
TNIP1, TOPORS, TOR1AIP1, TOX3, TPD52, TPSAB1, TPSB2, TRIO, TRRAP, TTC39A, TXNIP, USP47, USP9Y, WFS1, WWC3, WWTR1, ZBED1, ZBTB20, ZDHHC11, ZEB1, ZMIZ1
